Organism: Homo sapiens
Source: Harmonizome dataset Carcinogenome Chemical Perturbation Carcinogenicity Signatures
Set type: small molecule perturbation
Association: gene-small molecule perturbation associations by differential expression of gene following small molecule perturbation
Measurement: gene expression by L1000 assay

Increased expression (15):
RAB21, EGF, ADGRE5, SLC25A13, ACAA1, CARMIL1, MAMLD1, MELK, STRN4, ARID5B, TBC1D15, COMP, COPS7A, PACSIN3, ACLY

Decreased expression (6):
DERA, ANXA2, COG2, SCYL3, RPS5, CD81

Gene set: CRCGN015_MCF10A.TP53.M_24H:B05
DMSO perturbation at 24 h in MCF10A.TP53.M (Carcinogenome)
